Gene set: Methyl aminolevulinate (hydrochloride)_SNU-423
Species: Homo sapiens
Database: Harmonizome dataset Tahoe Therapeutics Tahoe 100M Perturbation Atlas
Description: Methyl aminolevulinate (hydrochloride) perturbation in SNU-423 cell line (Tahoe Therapeutics)
Set type: drug perturbation
Association: gene-drug perturbation associations by differential expression of gene following drug perturbation
Measurement: gene expression by RNA-seq

Increased expression (100):
MYH9, FN1, VEGFA, NAMPT, ITGB1, ZNF292, TRIO, HIF1A, SPAG9, UGCG, ELL2, ATP13A3, EEF2, OGA, PABPC1, HSP90AB1, SOD2, IGFN1, NAV2, HELZ, SPARC, SPTBN1, UBA6, USP9X, FHIP1A,
MYOF, GOLGA4, APP, TSC22D2, THBS1, ARRDC3, MSN, KDM3A, RBPJ, MXI1, ZFAND3, VCAN, NPM1, P4HA1, ZMIZ1, ANLN, WAC, APLP2, COL6A3, AFDN, HIVEP2, DST, TENT5A, FTH1, DENND5A,
EEF1A1, QKI, CEP250, NT5C2, KMT2E, PLOD2, RTN4, HNRNPA1, PICALM, CNNM2, HNRNPU, WTAP, USP37, HUWE1, EPB41L2, SRRM2, FMNL2, ACSL3, PPARD, TNIP1, RLF, LAMP2, RYBP, FXR1, EIF4B,
UBE2H, NPEPPS, KDM6A, CCNL1, MATR3, UVRAG, RB1CC1, BTAF1, EPS8, RBM39, NCKAP1, MARCHF6, NEDD4L, RNF145, RICTOR, WDFY1, CRIM1, MACF1, NUP153, CORO1C, ERO1A, ESYT2, PAWR, DYRK1A, UBE2E1

Decreased expression (100):
- VIM (vimentin)
- GAPDH (glyceraldehyde-3-phosphate dehydrogenase)
- HLA-B (major histocompatibility complex, class I, B)
- FTL (ferritin light chain)
- TMSB10 (thymosin beta 10)
- MARCKS (myristoylated alanine rich protein kinase C substrate)
- IQCJ-SCHIP1 (IQCJ-SCHIP1 readthrough)
- MT2A (metallothionein 2A)
- HSPA5 (heat shock protein family A (Hsp70) member 5)
- HMGA2 (high mobility group AT-hook 2)
- IGFBP3 (insulin like growth factor binding protein 3)
- GLIS3 (GLIS family zinc finger 3)
- HLA-A (major histocompatibility complex, class I, A)
- IER3 (immediate early response 3)
- RPS8 (ribosomal protein S8)
- RPL23 (ribosomal protein L23)
- RPS6 (ribosomal protein S6)
- TPT1 (tumor protein, translationally-controlled 1)
- LDHA (lactate dehydrogenase A)
- RPLP1 (ribosomal protein lateral stalk subunit P1)
- HSP90B1 (heat shock protein 90 beta family member 1)
- RPS19 (ribosomal protein S19)
- AGAP1 (ArfGAP with GTPase domain, ankyrin repeat and PH domain 1)
- RPL35A (ribosomal protein L35a)
- EGR1 (early growth response 1)
- CD44 (CD44 molecule (IN blood group))
- IFITM3 (interferon induced transmembrane protein 3)
- RPLP2 (ribosomal protein lateral stalk subunit P2)
- RPS23 (ribosomal protein S23)
- IFI6 (interferon alpha inducible protein 6)
- RPS24 (ribosomal protein S24)
- IMMP2L (inner mitochondrial membrane peptidase subunit 2)
- CTSD (cathepsin D)
- CDH13 (cadherin 13)
- IFI16 (interferon gamma inducible protein 16)
- KCNMA1 (potassium calcium-activated channel subfamily M alpha 1)
- ACTG1 (actin gamma 1)
- PHLDA1 (pleckstrin homology like domain family A member 1)
- MAGI2 (membrane associated guanylate kinase, WW and PDZ domain containing 2)
- RPL31 (ribosomal protein L31)
- ZMYND8 (zinc finger MYND-type containing 8)
- PNRC1 (proline rich nuclear receptor coactivator 1)
- EXT1 (exostosin glycosyltransferase 1)
- RPL9 (ribosomal protein L9)
- RPL37A (ribosomal protein L37a)
- RPS12 (ribosomal protein S12)
- EIF1 (eukaryotic translation initiation factor 1)
- RPS4X (ribosomal protein S4 X-linked)
- PLIN2 (perilipin 2)
- SQSTM1 (sequestosome 1)
- RPS13 (ribosomal protein S13)
- ZBTB20 (zinc finger and BTB domain containing 20)
- RPL12 (ribosomal protein L12)
- RPL19 (ribosomal protein L19)
- BICC1 (BicC family RNA binding protein 1)
- SLC38A2 (solute carrier family 38 member 2)
- RPL36 (ribosomal protein L36)
- ZSWIM6 (zinc finger SWIM-type containing 6)
- IL1RAPL1 (interleukin 1 receptor accessory protein like 1)
- RPL36A (ribosomal protein L36a)
- IFIT3 (interferon induced protein with tetratricopeptide repeats 3)
- RPLP0 (ribosomal protein lateral stalk subunit P0)
- ATXN1 (ataxin 1)
- LOC112694756 (uncharaterized LOC112694756)
- RPS25 (ribosomal protein S25)
- PAPPA (pappalysin 1)
- S100A9 (S100 calcium binding protein A9)
- RPS14 (ribosomal protein S14)
- IFITM1 (interferon induced transmembrane protein 1)
- ITGA2 (integrin subunit alpha 2)
- DCBLD2 (discoidin, CUB and LCCL domain containing 2)
- RPL34 (ribosomal protein L34)
- STAT1 (signal transducer and activator of transcription 1)
- EGFR (epidermal growth factor receptor)
- RPS21 (ribosomal protein S21)
- GNAS (GNAS complex locus)
- TMEM132D (transmembrane protein 132D)
- DIAPH2 (diaphanous related formin 2)
- FRMPD4 (FERM and PDZ domain containing 4)
- RPL38 (ribosomal protein L38)
- ENO1 (enolase 1)
- RPL27A (ribosomal protein L27a)
- RPL32 (ribosomal protein L32)
- ISG15 (ISG15 ubiquitin like modifier)
- SMYD3 (SET and MYND domain containing 3)
- ENO2 (enolase 2)
- IFIT2 (interferon induced protein with tetratricopeptide repeats 2)
- PDE4D (phosphodiesterase 4D)
- RPS11 (ribosomal protein S11)
- HMGA1 (high mobility group AT-hook 1)
- RPL28 (ribosomal protein L28)
- RPS27 (ribosomal protein S27)
- ASTN2 (astrotactin 2)
- RPL5 (ribosomal protein L5)
- PMP22 (peripheral myelin protein 22)
- GBE1 (1,4-alpha-glucan branching enzyme 1)
- LOX (lysyl oxidase)
- HM13 (histocompatibility minor 13)
- TANC2 (tetratricopeptide repeat, ankyrin repeat and coiled-coil containing 2)
- ZBTB38 (zinc finger and BTB domain containing 38)
